Organism: Homo sapiens
Source: Harmonizome dataset LINCS L1000 CMAP CRISPR Knockout Consensus Signatures
Set type: gene perturbation
Association: gene-gene associations by differential expression of gene A following perturbation of gene B
Measurement: gene expression by L1000 assay

Increased expression (250):
CXCL14, ZDHHC6, CDC20, PRDX2, ARHGEF12, H1-0, IL1R1, C7, JMJD6, OLFM4, S100P, ABCA8, CLIC5, LSM5, NPTX2, CD40, CHEK2, FOXO1, ALOX5, NAT1, TSPAN8, ACKR3, EGR3, TCIM, DACH1,
USP7, EIF5A, GPM6B, SORBS1, LXN, CXCL6, IGF1, HERC5, DPYSL3, CEACAM5, SORL1, ADIRF, SCG5, PTPRN2, SORD, PLN, TM6SF1, TPD52, TNFAIP6, INSR, BST2, GOLM1, PDLIM5, G0S2, F13A1,
CD93, ELF1, CHST15, CFI, HBB, GRK5, SERPINA1, DCN, PUF60, CYBA, VWF, PSD3, GSTM3, HOXC6, FKBP5, NUP85, EEF1A2, MME, CD302, TMSB15A, TMEM100, IL6ST, NNMT, SLC16A5, PRKACB,
CPE, LUM, EDNRA, FOXF1, TFF1, UCP2, ATP1A2, SLC25A15, MS4A4A, RARRES1, IRAK3, MT1H, LMO2, PDLIM3, GATM, PELI1, PDE2A, MT1HL1, PTGIS, TADA2A, C1R, GIMAP4, SLC43A3, U2AF1, NTRK2,
TPBG, MSLN, ITSN1, NID1, NLGN4X, PELI2, MAGEA3, RPS6KA2, JAM3, CHN2, KLHL41, FBLN5, ADRA2A, ARHGAP6, CDCA4, RAPGEF5, TMX4, PDZD8, CRIP1, PCSK5, GCA, CDH5, AOX1, ISG20, LHFPL6,
LGALS13, TCN1, GRIA2, RGS5, MYBPC1, DEPTOR, CYRIA, FCGBP, TPM2, CFD, ANPEP, IRS2, PDZRN3, IL15, MXRA5, MTUS1, DAXX, TAB2, MEOX2, MAP3K5, MCAM, C5AR1, SRPX2, THYN1, TIMP1,
CRISPLD2, CBR3, HSD17B6, COL14A1, RBM39, CPQ, COL6A2, ATP6V0B, MAF, PBX1, FRZB, TRPS1, ESR1, ZFPM2, HSPA8, SELENOP, CFH, C1orf115, ARPP19, STEAP1, MMD, CPVL, SARAF, ECHDC2, ACSL5,
HSD11B1, WDFY3, PDIA3, MX1, MT2A, CPT1A, TMEM47, PDE1A, ADGRL4, OTULINL, IL33, ENPEP, CH25H, TCF21, BRCA1, ANO1, KARS1, ZC3H13, GRAMD1C, PRPF4, SCNN1A, RNASEH2A, MT1F, FCGRT, ARL3,
HYOU1, FCGR2A, MARCHF8, PCDH9, DDX11, CHPT1, ALCAM, SLC39A8, ROBO1, COL3A1, STON1, MSL1, CSF2RB, SYNM, HEXB, NCAM1, UGT2B28, MBD1, RAPGEF2, RUVBL1, SLC19A2, RBM22, AKAP12, LRIG1, AOC1,
TMPRSS4, MYH2, PFKFB3, PDLIM4, MT1E, FXYD6, HNRNPH1, PLA2G2A, MXI1, TRIM36, ANOS1, LAMP5, NFASC, WIPF1, JPT1, SLC30A1, KCNAB1, DPAGT1, HMGB1, COL6A1, IMPA2, PSMA7, SERPING1, PLP1, LDLRAD4

Decreased expression (248):
POLG2, SYNGR3, PEG10, S100A7, SPINK2, S100A8, SERPINB2, DSP, S100A9, IPO13, OPN3, KRT17, KRT6A, KRT14, KRT16, CYP1A1, NVL, XIC, FOLR1, MAMLD1, CSTA, UCHL1, KRT5, CCNB1IP1, SMYD3,
SERPINB3, PERP, MPC2, KRT81, AKR1C2, CLDN4, AKR1C1, TPSAB1, CCR7, GADD45A, GRWD1, FOXC1, FXYD2, CA12, BEX1, FGG, TNFRSF12A, RAI14, NFATC3, KRT15, CEBPA, SLC25A1, HACD1, LBH, SPRR1B,
APOD, AHSG, ACOT13, SPATA20, CRLF1, RNH1, SNX11, FGFR3, KRT7, ATP2B2, LGALS3, CST7, AKAP9, CD59, CXCL10, PON3, CTSD, SLC1A3, IGSF3, SFTPB, KLK5, COMT, CLCA2, KRTAP1-1, AMDHD2,
LSS, CST6, CDC42EP1, FST, GAPDH, LYN, GRB7, TTR, ELN, SCN3A, S100A14, CX3CR1, MYO1B, POSTN, LGALS2, CTNND1, IGLL1, BCAT2, TIMM9, FAM30A, PLXNA1, ZNF512B, FOXD1, DCT, ADARB1,
BASP1, POLR2J2, ACAN, TRPV6, NDRG1, FOXE1, DEGS1, PTN, SMURF2, WASL, MS4A1, SH3BGRL, RIT1, SFN, RPS6KB1, H2BC12, TMEM132A, PTK2B, ARL6IP5, PRSS8, ARHGAP22, HDAC9, CPSF4, GLS, TP63,
CCL5, GGT1, MED15, MMP13, CITED2, ZNF277, RIPK4, FN1, COG7, PHACTR2, FASN, ATP13A3, PHLDA2, MYCN, FKBP11, INAVA, UPK1B, NEFM, GGTLC1, TUFT1, TGFB1, NOL6, INA, CYP1B1, SMYD2,
MED13, PSG5, PRL, DNAJC2, F2, IL2RB, SLC4A2, GIPC1, NPIPB3, TIMM22, IPCEF1, NSUN5P1, SWAP70, RXRA, VSNL1, ATP2B4, LGALS8, SCD5, PLPPR1, NUP210, CMAHP, HPN, CLSTN3, PCLAF, ABCF1,
NUPR1, EPS8L2, ATP6V0E2, SDHAF3, COL9A2, ZNF580, CDSN, CLCN7, WDR91, TFPI2, TNFSF4, SMAD7, ADCY1, AIM2, KRI1, ANGPT1, TRIM37, GP1BB, EREG, MORN1, MLLT11, VGLL1, TOMM40, CTSH, EEF1E1,
ATP8B2, LYRM4, CXCL9, CNN3, KRT6B, ITIH2, APOA2, GATAD1, SRGAP3, PILRB, ANGPTL4, PKM, PNMA2, OVGP1, DENND4B, DGS2, MTX2, PXDC1, FTH1, CCDC88A, ABCG1, SERPINB4, TLN1, TANC2, GPR87,
HDDC2, MINK1, NPEPL1, PPA1, TLK2, NEU1, COCH, CD7, NXN, MBOAT7, ITGBL1, NEMF, FAT2, IL18, GAL, LIMD2, DAPK3, GZMH, TBKBP1, MAST4, NDRG2, ENAH, NAA15

Gene list: SDCCAG8
serologically defined colon cancer antigen 8. This gene encodes a centrosome associated protein. This protein may be involved in organizing the centrosome during interphase and mitosis. Mutations in this gene are associated with retinal-renal ciliopathy. [provided by RefSeq, Oct 2010] (NCBI Entrez Gene Database, 10806)
Link: https://ncbi.nlm.nih.gov/gene/10806
